# Bosentan (hydrate)_HOP62

Organism: Homo sapiens
Source: Harmonizome dataset Tahoe Therapeutics Tahoe 100M Perturbation Atlas
Set type: drug perturbation
Association: gene-drug perturbation associations by differential expression of gene following drug perturbation
Measurement: gene expression by RNA-seq

Bosentan (hydrate) perturbation in HOP62 cell line (Tahoe Therapeutics)

Increased expression (100):
- HSP90AB1 (heat shock protein 90 alpha family class B member 1)
- FAM13A (family with sequence similarity 13 member A)
- GBE1 (1,4-alpha-glucan branching enzyme 1)
- HSP90B1 (heat shock protein 90 beta family member 1)
- JARID2 (jumonji and AT-rich interaction domain containing 2)
- CXCL8 (C-X-C motif chemokine ligand 8)
- ELL2 (elongation factor for RNA polymerase II 2)
- KCNMA1 (potassium calcium-activated channel subfamily M alpha 1)
- ERRFI1 (ERBB receptor feedback inhibitor 1)
- DTNA (dystrobrevin alpha)
- ZNF292 (zinc finger protein 292)
- UACA (uveal autoantigen with coiled-coil domains and ankyrin repeats)
- GOLGA4 (golgin A4)
- TRIO (trio Rho guanine nucleotide exchange factor)
- NPM1 (nucleophosmin 1)
- RBPJ (recombination signal binding protein for immunoglobulin kappa J region)
- RNMT (RNA guanine-7 methyltransferase)
- MIMS1 (mitochondrial inner membrane structural 1)
- ERO1A (endoplasmic reticulum oxidoreductase 1 alpha)
- FNDC3B (fibronectin type III domain containing 3B)
- UBA6 (ubiquitin like modifier activating enzyme 6)
- PTK2 (protein tyrosine kinase 2)
- APBB2 (amyloid beta precursor protein binding family B member 2)
- NGLY1 (N-glycanase 1)
- BCAT1 (branched chain amino acid transaminase 1)
- SLC2A3 (solute carrier family 2 member 3)
- ASPH (aspartate beta-hydroxylase)
- GRB10 (growth factor receptor bound protein 10)
- ENO1 (enolase 1)
- SPAG9 (sperm associated antigen 9)
- ATP13A3 (ATPase 13A3)
- HELZ (helicase with zinc finger)
- RNF145 (ring finger protein 145)
- INSIG2 (insulin induced gene 2)
- HSPA5 (heat shock protein family A (Hsp70) member 5)
- USP3 (ubiquitin specific peptidase 3)
- NUP58 (nucleoporin 58)
- CD109 (CD109 molecule)
- PDE10A (phosphodiesterase 10A)
- ZNF148 (zinc finger protein 148)
- RUNX1 (RUNX family transcription factor 1)
- LCORL (ligand dependent nuclear receptor corepressor like)
- RLF (RLF zinc finger)
- KHDRBS3 (KH RNA binding domain containing, signal transduction associated 3)
- PLOD2 (procollagen-lysine,2-oxoglutarate 5-dioxygenase 2)
- PSMD14 (proteasome 26S subunit, non-ATPase 14)
- HILPDA (hypoxia inducible lipid droplet associated)
- P4HA1 (prolyl 4-hydroxylase subunit alpha 1)
- ADM (adrenomedullin)
- PDIA3 (protein disulfide isomerase family A member 3)
- KMT2E (lysine methyltransferase 2E (inactive))
- EGLN1 (egl-9 family hypoxia inducible factor 1)
- CDH13 (cadherin 13)
- PGK1 (phosphoglycerate kinase 1)
- BNIP3L (BCL2 interacting protein 3 like)
- BBX (BBX high mobility group box domain containing)
- RBM39 (RNA binding motif protein 39)
- TFG (trafficking from ER to golgi regulator)
- AMPD3 (adenosine monophosphate deaminase 3)
- SETD5 (SET domain containing 5)
- MMP12 (matrix metallopeptidase 12)
- HERC3 (HECT and RLD domain containing E3 ubiquitin protein ligase 3)
- MAML3 (mastermind like transcriptional coactivator 3)
- MYO1B (myosin IB)
- OGA (O-GlcNAcase)
- UBR5 (ubiquitin protein ligase E3 component n-recognin 5)
- CANX (calnexin)
- SPOCK1 (SPARC (osteonectin), cwcv and kazal like domains proteoglycan 1)
- KTN1 (kinectin 1)
- ARRDC3 (arrestin domain containing 3)
- FAM162A (family with sequence similarity 162 member A)
- ANKRD11 (ankyrin repeat domain 11)
- DHX15 (DEAH-box helicase 15)
- NAMPT (nicotinamide phosphoribosyltransferase)
- ADAM9 (ADAM metallopeptidase domain 9)
- VAPA (VAMP associated protein A)
- MEF2A (myocyte enhancer factor 2A)
- TAC4 (tachykinin precursor 4)
- RICTOR (RPTOR independent companion of MTOR complex 2)
- FHIP1A (FHF complex subunit HOOK interacting protein 1A)
- WDR45B (WD repeat domain 45B)
- LIMS1 (LIM zinc finger domain containing 1)
- MATR3 (matrin 3)
- ADAM17 (ADAM metallopeptidase domain 17)
- PAG1 (phosphoprotein membrane anchor with glycosphingolipid microdomains 1)
- GPRC5A (G protein-coupled receptor class C group 5 member A)
- QKI (QKI, KH domain containing RNA binding)
- DYRK1A (dual specificity tyrosine phosphorylation regulated kinase 1A)
- SNX9 (sorting nexin 9)
- NBAS (NBAS subunit of NRZ tethering complex)
- HNRNPDL (heterogeneous nuclear ribonucleoprotein D like)
- HIVEP2 (HIVEP zinc finger 2)
- CDC73 (cell division cycle 73)
- HOOK2 (hook microtubule tethering protein 2)
- PDIA6 (protein disulfide isomerase family A member 6)
- KMT2C (lysine methyltransferase 2C)
- PRELID2 (PRELI domain containing 2)
- RBMS3 (RNA binding motif single stranded interacting protein 3)
- WAC (WW domain containing adaptor with coiled-coil)
- MXI1 (MAX interactor 1, dimerization protein)

Decreased expression (100):
- GAPDH (glyceraldehyde-3-phosphate dehydrogenase)
- CD44 (CD44 molecule (IN blood group))
- FN1 (fibronectin 1)
- HMGA2 (high mobility group AT-hook 2)
- DCBLD2 (discoidin, CUB and LCCL domain containing 2)
- SERPINE1 (serpin family E member 1)
- VIM (vimentin)
- VCL (vinculin)
- EXT1 (exostosin glycosyltransferase 1)
- ITGA3 (integrin subunit alpha 3)
- EGR1 (early growth response 1)
- GLIS3 (GLIS family zinc finger 3)
- MT2A (metallothionein 2A)
- TMSB10 (thymosin beta 10)
- IGF2 (insulin like growth factor 2)
- ACTG1 (actin gamma 1)
- RFX8 (regulatory factor X8)
- NAV1 (neuron navigator 1)
- ACTN4 (actinin alpha 4)
- BICD1 (BICD cargo adaptor 1)
- CCND1 (cyclin D1)
- KPNA4 (karyopherin subunit alpha 4)
- AHNAK (AHNAK nucleoprotein)
- LOX (lysyl oxidase)
- COL6A2 (collagen type VI alpha 2 chain)
- OSMR (oncostatin M receptor)
- COL5A1 (collagen type V alpha 1 chain)
- LOC112694756 (uncharaterized LOC112694756)
- PLEC (plectin)
- FLNA (filamin A)
- COL6A3 (collagen type VI alpha 3 chain)
- TIMP1 (TIMP metallopeptidase inhibitor 1)
- LOXL2 (lysyl oxidase like 2)
- TNNC1 (troponin C1, slow skeletal and cardiac type)
- NECTIN2 (nectin cell adhesion molecule 2)
- GNB1 (G protein subunit beta 1)
- ANKRD28 (ankyrin repeat domain 28)
- ATP2B1 (ATPase plasma membrane Ca2+ transporting 1)
- SPRED2 (sprouty related EVH1 domain containing 2)
- EGFR (epidermal growth factor receptor)
- ACTN1 (actinin alpha 1)
- COL6A1 (collagen type VI alpha 1 chain)
- GFPT2 (glutamine--fructose-6-phosphate transaminase 2)
- BPTF (bromodomain PHD finger transcription factor)
- CLIC4 (CLIC family member 4)
- SMURF2 (SMAD specific E3 ubiquitin protein ligase 2)
- DUSP6 (dual specificity phosphatase 6)
- CRIM1 (cysteine rich transmembrane BMP regulator 1)
- PHLDA1 (pleckstrin homology like domain family A member 1)
- TENM2 (teneurin transmembrane protein 2)
- ZBTB38 (zinc finger and BTB domain containing 38)
- PDLIM5 (PDZ and LIM domain 5)
- ABL2 (ABL proto-oncogene 2, non-receptor tyrosine kinase)
- MAP1B (microtubule associated protein 1B)
- IGFBP3 (insulin like growth factor binding protein 3)
- SEPTIN9 (septin 9)
- SLC16A3 (solute carrier family 16 member 3)
- RAI14 (retinoic acid induced 14)
- NDRG1 (N-myc downstream regulated 1)
- MPRIP (myosin phosphatase Rho interacting protein)
- TGFB1 (transforming growth factor beta 1)
- TUBB6 (tubulin beta 6 class V)
- RRBP1 (ribosome binding protein 1)
- WNK1 (WNK lysine deficient protein kinase 1)
- PALLD (palladin, cytoskeletal associated protein)
- MYL12A (myosin light chain 12A)
- NABP1 (nucleic acid binding protein 1)
- ARPC2 (actin related protein 2/3 complex subunit 2)
- WWTR1 (WW domain containing transcription regulator 1)
- ASAP1 (ArfGAP with SH3 domain, ankyrin repeat and PH domain 1)
- ZBTB20 (zinc finger and BTB domain containing 20)
- VASP (vasodilator stimulated phosphoprotein)
- FTL (ferritin light chain)
- MLPH (melanophilin)
- PALM2AKAP2 (PALM2 and AKAP2 fusion)
- SIPA1L3 (signal induced proliferation associated 1 like 3)
- MARK4 (microtubule affinity regulating kinase 4)
- RASSF8 (Ras association domain family member 8)
- ITGA2 (integrin subunit alpha 2)
- MT1X (metallothionein 1X)
- LAMC1 (laminin subunit gamma 1)
- CD82 (CD82 molecule)
- RELB (RELB proto-oncogene, NF-kB subunit)
- NUP98 (nucleoporin 98 and 96 precursor)
- TM4SF1 (transmembrane 4 L six family member 1)
- MRC2 (mannose receptor C-type 2)
- IL11 (interleukin 11)
- SPRY4 (sprouty RTK signaling antagonist 4)
- MICAL2 (microtubule associated monooxygenase, calponin and LIM domain containing 2)
- ETV6 (ETS variant transcription factor 6)
- SLC4A7 (solute carrier family 4 member 7)
- ANTXR1 (ANTXR cell adhesion molecule 1)
- ENPP1 (ectonucleotide pyrophosphatase/phosphodiesterase 1)
- BASP1 (brain abundant membrane attached signal protein 1)
- HDLBP (high density lipoprotein binding protein)
- SVIL (supervillin)
- NFE2L2 (NFE2 like bZIP transcription factor 2)
- ASPM (assembly factor for spindle microtubules)
- GOLGB1 (golgin B1)
- TFPI (tissue factor pathway inhibitor)
